Gene list: BRD-K64634304_Retinoic acid_MCF7_6.0_h_40.0_um
Species: Homo sapiens
Database: Harmonizome dataset LINCS L1000 CMAP Signatures of Differentially Expressed Genes for Small Molecules
Set type: small molecule perturbation
Association: gene-small molecule associations by differential expression of gene following small molecule perturbation
Measurement: gene expression by L1000 assay

Increased expression (59):
1060P11.3, ABCC3, AKR1B10, AKR1C1, ALDH3A1, ARL4C, AUTS2, BHLHE41, CCL5, CD74, CYP1B1, DACH1, DHRS3, DUSP4, ELF3, EPHX1, FTH1, G6PD, GABRP, GCLC, GCLM, HBB, HMOX1, HOXA5, HSPA6,
IL1R2, KCNK3, KRT13, KRT4, LAMA3, MAP3K5, MYC, NQO1, NT5E, PERP, RARRES1, RGCC, RND3, RNF167, S100A8, S100P, SFRP1, SFRP4, SIK1, SLPI, SNAI2, SRD5A1, STC1, TBX3, TGFA,
TKT, TRD, TRIM16, TRIM29, TSC22D3, TSKU, TXNRD1, VEGFA, WNT5A

Decreased expression (21):
- NDUFB1 (NADH:ubiquinone oxidoreductase subunit B1)
- PON2 (paraoxonase 2)
- CXCL14 (C-X-C motif chemokine ligand 14)
- GNG10 (G protein subunit gamma 10)
- PXDN (peroxidasin)
- ABAT (4-aminobutyrate aminotransferase)
- PDGFA (platelet derived growth factor subunit A)
- TSPAN8 (tetraspanin 8)
- JPT1 (Jupiter microtubule associated homolog 1)
- SPINK1 (serine peptidase inhibitor Kazal type 1)
- IL13RA2 (interleukin 13 receptor subunit alpha 2)
- LAPTM4B (lysosomal protein transmembrane 4 beta)
- TFPI (tissue factor pathway inhibitor)
- NPY (neuropeptide Y)
- FERMT2 (FERM domain containing kindlin 2)
- IFITM3 (interferon induced transmembrane protein 3)
- IFITM2 (interferon induced transmembrane protein 2)
- TUBA1A (tubulin alpha 1a)
- HAL (histidine ammonia-lyase)
- AMFR (autocrine motility factor receptor)
- ATP5PD (ATP synthase peripheral stalk subunit d)
